Organism: Homo sapiens
Source: Harmonizome dataset LINCS L1000 CMAP CRISPR Knockout Consensus Signatures
Set type: gene perturbation
Association: gene-gene associations by differential expression of gene A following perturbation of gene B
Measurement: gene expression by L1000 assay

Increased expression (250):
KYNU, GRB7, ZNF395, RGCC, THBD, AQP3, GPRC5A, IKBKE, S100A7, PDLIM1, SELENOP, TMEM45A, SAT1, SPRED2, ADO, BIK, SERPINB5, MOCOS, RNF167, KRT17, CAMK2N1, HNMT, TREM1, CHN1, TSC22D1,
IL1RN, IGFBP2, PI3, CTSH, ABLIM1, COL15A1, LINC00623, PIP, CXADR, CD93, HMGCS1, HEY1, FCGBP, SHTN1, NTRK2, CARMIL1, ROBO1, PMEPA1, MCL1, ALCAM, DAXX, CD86, GPC3, TGFBI, BHLHE41,
SPARCL1, SARAF, SLC7A7, S100A2, MAFB, XIC, SERPINA3, LAMP3, DHRS3, METRN, COL4A5, DSP, IFNGR1, LAMC2, SEMA3C, TOX3, ITGAV, GBP2, C3, SORD, KRT5, CD163, PLGRKT, IRF6, DRC9,
CADM1, RBM34, ITIH2, F13A1, INHBB, KCNN4, VAMP8, POLDIP2, RNASET2, SOX9, TBX3, TMEM204, NCF2, GIMAP5, VWF, TAGLN2, TNFAIP3, CTSS, MMD, EGR2, CSTA, SERPINA1, LITAF, CLDN8, GLUL,
AK4, KRT6B, RRAGA, GPX2, LY96, FMO5, COG5, RNASE6, F5, CIB1, MSMO1, CD209, CLTB, SP110, MKNK1, SPRR3, EVI2A, AREG, KMO, AIM2, NGRN, CD55, EIF2S3, MXI1, AHNAK2,
SLC16A1, SERINC5, PIK3IP1, RBMS1, HLA-DQA1, SLC12A2, TRPS1, ENTPD1, NAB1, CSF1R, ARHGEF3, TM4SF1, CHI3L2, TFAP2C, SLA, BTG2, BID, MARCKS, ANOS1, CCL18, CD1B, PJA2, CHIC2, RARRES1, EGLN3,
CLDN7, CCL22, GSDME, RIN2, RASSF2, C3AR1, TNC, TXNL1, MAF, GDI2, PLEK2, CH25H, CTSC, COPA, LAMB3, TNFSF10, P4HA2, PEG3, PTHLH, PDCD4, RAB25, NCOA4, NIBAN1, NBL1, HAT1,
COPS7A, SNX13, SCGB1A1, GLIPR1, ATOX1, TRIM29, C1orf115, PEA15, DCTN4, DAAM1, ANKS1B, EVL, CFLAR, KRT23, PSMD10, CHRNA3, CPE, CD59, ALDH1A3, RBM47, SFRP4, MS4A1, BPHL, HCRT, BACE2,
DEFB1, MANF, ACP5, GPM6B, PDE4B, CD1A, ACOX2, EPCAM, KLK10, CCDC6, SKP1, EPAS1, CD14, CRIP1, A2M, ST14, TUBB2A, CST6, ADAM28, TRIM14, CLEC2B, CD1E, STC1, TRAPPC3, RSL1D1,
CD1C, AQP9, LPAR6, SMAD2, GALNT3, PTRH2, AKR1B10, FYB1, KCNJ2, FABP7, HLA-DRA, RAB20, SMARCA1, DNAJC12, PPP3CA, AFP, EPB41L4B, B4GALT4, ISLR, EFNA1, GAA, LY86, ETHE1, PBX3, TMC5

Decreased expression (250):
CHAC1 RPS4Y1 TFPI2 TYMS FHL1 DYNLL1 G0S2 CRISP3 AKAP8 AMOTL2 PLAAT3 FSTL1 P3H2 AKR1B1 TSPAN12 NOTCH1 BEX1 ASNS XYLT1 PTK2B RHOBTB3 SYNE3 CRYAB ABCA8 CTSD
ARMCX1 KAZN S100A4 GSTP1 CTH SLC38A1 UCHL1 SMAD7 SPRY2 IFITM2 PPP1R1A KDM5D LEPR EIF1AY FLRT3 HSPB1 PIN1 TUBB6 TNNT1 LY6E NECTIN3 SIX1 ZSCAN18 PAXIP1 DDX3Y
HBD AKR1C3 SCAF4 CLEC11A ELANE PROM1 GPX3 SLC3A1 PLK2 AOC1 CXCL12 CDC42EP3 DPYSL2 CYBA POLR2L CAV1 UBE2S GULP1 PITX3 TECR NPTX2 HMGB1 ACSL1 PENK MOK
RTN2 VCAM1 CRY1 EML3 ZNF329 GNE EXT1 STK38 CA3 SCD CCND2 POSTN STK10 PKD2 ING3 VPS13A PCP4 NOTCH2NLA DDX39A BTF3P11 CTSG BGN NID2 PLCB3 IMPA2
CCN2 ZDHHC13 H2AX GDF15 PFKM CAND2 OGT HSPB8 MYL6B RCAN2 PDZK1 PHACTR2 BHMT2 UGCG LGALS1 HGF LGR5 CHRDL1 EMX2 APOD GNG11 ADAMTS3 GNAS SCGB2A1 NPY1R
IFITM3 CITED2 ASPA PXDN HAUS7 MGLL EHD3 PCNA PTGER3 PLIN2 PRUNE2 KBTBD11 CCNA2 CDC20 CRHBP BASP1 YKT6 H2AZ1 SYNE1 SLC7A5 AK1 ADIPOQ BDNF IFRD1 IFITM1
TRHDE CDK11A FZD2 HNRNPA2B1 CTSL TRIP6 NNMT EPB41L2 TUBGCP3 RIDA CREB1 RCAN1 AMH IRX5 ALDH1A1 LMNB2 CKM TAGLN FGF9 CEACAM8 AKR1C1 MYB DDAH1 ZEB2 MYOT
CCND1 MYBL1 ATP1A2 DNM1 CHST12 HSPA1A ACTA1 ASS1 SLC7A1 AKR1C2 EPB41L3 ZNF415 BMP2 ZNF22 KLHL41 MT1E ADH1B PCLAF IFNAR1 SRGN ACTC1 KCNE4 PRDX2 NAV3 PMPCA
TIMM17B TPBG SLC4A2 COL9A2 NFKBIE INSIG1 STC2 CHI3L1 CDKN2C MICAL1 NPY PRKCB ZNF83 ZNF91 BNIP3 CD200 ACAA2 CTPS1 ADCY9 OAT ANKRD10 ACAT1 PHGDH AURKB FASN
TSPYL5 TSPAN7 TRIM28 MUC1 PLEKHM1 SSH1 SLC26A2 UBE2M EPS8L2 TMEM176B PLAAT1 FADS1 RAD23A PDLIM5 ABCB1 PPFIBP1 SCN3A SRRT ADCY1 MAGED1 MB FOXO4 COL4A3 PSMD2 LGR4

Set: SOAT2
sterol O-acyltransferase 2. Summary:This gene is a member of a small family of acyl coenzyme A:cholesterol acyltransferases. The gene encodes a membrane-bound enzyme localized in the endoplasmic reticulum that produces intracellular cholesterol esters from long-chain fatty acyl CoA and cholesterol. The cholesterol esters are then stored as cytoplasmic lipid droplets inside the cell. The enzyme is implicated in cholesterol absorption in the intestine and in the assembly and secretion of apolipoprotein B-containing lipoproteins such as very low density lipoprotein (VLDL). Several alternatively spliced transcript variants of this gene have been described, but their full-length nature is not known. [provided by RefSeq, Jul 2008] (NCBI Entrez Gene Database, 8435)
Link: https://ncbi.nlm.nih.gov/gene/8435
